Organism: Homo sapiens
Source: Harmonizome dataset LINCS L1000 CMAP Chemical Perturbation Consensus Signatures
Set type: small molecule perturbation
Association: gene-small molecule associations by differential expression of gene following small molecule perturbation
Measurement: gene expression by L1000 assay

Increased expression (236):
RPS10 PCDHA2 ZNF423 NAP1L3 RAI2 GLT8D1 SMIM7 CCN4 CRNKL1 SYCP1 HOXC6 ZNF292 KIAA0586 CEP162 MINDY2 PLCB4 SLC4A1AP ELF2 SCGN LRRC32 EIF4G3 ZFYVE26 CXCL10 FLRT2 PRRC1
RDH11 SHOC2 PNLIP TRIM24 TMEM135 ARID4B SYT11 KIF3A HAND1 SGMS1 BBS7 PLAG1 TXNL4B NFAT5 RIMBP2 TENM4 PIK3R1 SEM1 LUM GOLPH3L MSL3 LRP6 LMCD1 ATXN1 IL21R
DNM3 TNFAIP6 MFAP1 NAT1 CBLB FAM13B JCAD PCF11 WASL ADAMTS1 ADAM12 IAPP RPAP3 ANGEL2 HMMR PGM3 CCDC28B TTC33 DNAJC6 RRAGD LIN37 SORL1 ATG16L1 VGLL3 ABI1
ZNF345 OTUD3 FNBP1 DYNC2LI1 DNAJB14 YPEL5 TSLIG3A TRPV2 PPP1R12A BPTF BRD8 HOXC10 BCL9 ZNF197 TNFAIP3 LRCH1 DUSP10 PANK3 MYT1L WDR19 YTHDF3 MYO1D HLTF ARID4A ZNF155
AVIL MEOX1 CAMLG GPX3 LMO7 KCNA5 SULF1 HTR2C ASAP2 ADA DCUN1D2 ENOX1 ARL6IP5 KIN FBRS PDE10A MFAP3 GUCY1B1 CXCL9 ABCA11P RAD17 IFI44 CCL20 HAS1 PTGFR
PRUNE2 OXCT1 CDO1 CAMKMT GNRH1 USP16 HOXC4 POLR3F TPST1 ALG13 CDH11 WDR37 PPP2R2B TMOD1 AMACR HEXIM1 IRGQ RNLS KLHL24 DGKB RNF34 CSNK1G3 PDCD4 NUMB ASXL1
ST6GALNAC5 POLR3B PIKFYVE ZBED8 NMNAT2 KIDINS220 TCEAL9 SLC30A5 GNPDA1 DNAJC16 OLFML1 KMT5B SEL1L ITGAV DNAJC12 LGR4 FABP2 GUCY1A2 SLC44A1 ARL3 COBLL1 MAVS CALHM2 KLHL20 PCMT1
YARS2 OPTN HSF2 CELF2 MAGEB3 ECM2 LRRN3 PHTF1 INTS12 LIMA1 SLC19A2 PITX2 UBE2B SAP30L ZNF432 SMG1 ABI3BP TTK IFT20 RIT1 TRIB3 INPP5A KLHL26 UPF2 SELP
RHOQ GALK2 DRD1 SLC44A4 ASPN RECQL ENOX2 MEOX2 APC RIC8B STRN3 SNAP91 ITGB3 GAS1 SERPING1 SPIN1 DICER1 EDIL3 FGF12 CDKN2A CCSER2 CPEB3 MFAP5 CUL2 COL16A1
CDKN2B ARID3A TEFM RECK TOP2B IQSEC1 TAC1 DACT1 RAP2A IRF9 LAMA2

Decreased expression (361):
ADGRA3, IFNB1, PTMA, CLN6, SLC5A2, TJAP1, CADM3-AS1, ZNF835, PTPA, MSRA, YIPF2, GPR37, RTL8A, ENOSF1, KCNJ10, GFRA4, TSPO2, POLR1E, CNTN2, CRHR2, KCNE2, DCHS2, CACNG2, ADAM11, APOL5,
KIR2DL1, PCDHGA9, TSPAN32, CA9, GRID2, SCNN1B, PPDPF, JPH2, CCL23, COQ4, FAM215A, RASL10A, TBC1D22A, EML3, CD1A, SPMAP2, TRMU, GPR31, WDR4, SLC47A1, OR1F2P, PPP1R17, TREML2, FOXN1, DENND2D,
ADPRH, OBSCN, C6orf15, SNCB, KRTAP5-8, ALDH3A1, NMU, PLEKHG6, GPD1, RNF208, DGKQ, SMPD2, KIR3DL1, NAP1L4, CPNE7, KCNK7, MTHFR, SMO, GGTLC1, GPAA1, CACNA1F, CHRM2, LUZP4, GRIA1, GRM2,
PKP3, NPBWR2, MAP3K10, GPR132, TRAPPC9, NFX1, EDN2, DRC4, DLEC1, COX5A, FABP7, GGA2, INE1, ATAD3A, RDH16, IFNA7, AMHR2, GABBR2, PVT1, LHX3, P2RY2, IL36R, PRKACA, POTEKP, NCR2,
CCND3, RUSF1, FCGRT, PXMP4, SLC25A22, LOXL3, ADTRP, CD1B, SLC35F6, RNASET2, GPR12, MUS81, DNASE1L2, ADM2, SOX21, HTR1D, NXPH3, RPL38, DNAAF1, MBD3, ZER1, GGT1, OPHN1, HYI, DISC1,
LMF2, KRT32, TYRP1, KRT76, BAZ1A, RRP9, FASN, RGR, CA6, GABRB2, PHKG1, SEMA7A, ACE, SLC25A10, PRDM8, KRI1, WWC1, SCAND2P, LINC03124, ELOVL1, GJC2, HPCAL1, MKS1, SYK, SLC25A6,
ADAT1, BAIAP2, DPM2, SNU13, IGFBP3, CASR, SNRPD3, P2RY4, TMEM223, ZKSCAN3, PPIEL, TAS2R13, DUS1L, EDN3, OPLAH, UBE2E3, SLC5A7, G6PC3, GAS6, GATA1, DKK4, RAB25, BRME1, MYO16, SLC6A3,
AQP2, TPSD1, LENEP, RHPN1-AS1, BARX1, SYNGR4, NDOR1, HHLA1, RNPEP, KAT2A, TP73, SCAMP2, SLC6A7, GUCY2D, GPRIN2, TLX1, ABCA4, PFKFB1, FAM153A, CAMKV, TUBGCP2, ATXN3L, SPTBN5, GPR173, LAD1,
DOC2A, HGH1, EEF1A1, CALB2, PGPEP1, TKFC, AP1B1, GPRC5A, FGF22, PCDHB1, GJA3, FRMD1, KRT83, CNMD, CYP4F3, ATP13A1, AQP3, RBMX, ARHGEF16, C11orf21, HS3ST2, GPS1, BOP1, KRT81, NETO2,
OLA1, FRAS1, GFUS, GJB3, ERVMER34-1, RECQL5, SLC10A2, S100G, DCT, KCNJ6, HMBS, PLA2G6, RNF126, C1QL1, SLC22A14, CEACAM3, RCL1, PTPN18, CCL1, B3GALT5, DNAAF8, TCTN2, CCDC33, PHF10, RAD23A,
RHOD, XPO6, TXNRD3, TAF1C, PPIL2, HTR1A, HNRNPD, A4GNT, FGF2, ZNF787, MLN, ATP4A, KCNF1, IFNA4, LORICRIN, HDAC11, RPS6KA6, CEP170B, C1orf35, CC2D1A, ERN1, PRY, EMX1, PCDH7, KIFC3,
HAO2, ACO1, KLHL11, PIDD1, TRPM6, LHX2, P3H2, ZNF219, CLEC4M, KANSL3, DCUN1D4, FJX1, PRSS50, HSF4, CPLANE2, EDA2R, CDCP1, BAIAP3, ZFP36L1, S1PR5, FLRT1, GAS8-AS1, ZNF76, THRB, SEC14L2,
TRMT2A, NME1, MPST, CHRM5, SIDT1, CAV2, PPP1R26, FOXB1, SLC2A8, FRS3, GGTLC2, GAL3ST1, CBLIF, P2RX6, JHY, SLC17A7, OGDH, SEZ6L, FBXL6, SEMA4G, ACD, HROB, APBA1, RGS12, GABRP,
CXCR3, RNPEPL1, SLC7A4, TMEM158, GPRC5D, DDX27, FZD8, FZD9, AP1M2, TNPO3, TMSB10, GLB1L2, SLC13A3, B3GALT1, CALML3, KRTAP2-4, MTCH2, KRT85, TOR4A, FPR3, PLEKHA6, OSBP2, PRAMEF11, NFIC, CD44,
DENND4B, NPAP1, AVPR1B, SDF4, ARFRP1, GJB4, MCHR1, TP53TG1, TTC22, COL9A3, CYP2C19

Gene set: BRD-K81779733
